Gene set: Cardiomyopathy (Restrictive) Heart Restrictive GSE71613
Species: Homo sapiens
Database: Enrichr library RNA-Seq Disease Gene and Drug Signatures from GEO
Study: GSE71613
Set type: genes differentially expressed between conditions of a GEO RNA-seq study
Resource: http://www.ncbi.nlm.nih.gov/geo/

Up-regulated or higher (496):
EEF2, CCDC93, MT-ND4, DYNC1H1, GOLIM4, MAFK, SLC25A30, SMYD2, SPARCL1, NCKIPSD, XPR1, SORBS2, INTS3, USO1, TNFSF10, FGF1, FYCO1, CANX, AC013461, VAT1L, ANKRD1, LENG8, LDB1, PDZD2, POGZ,
MTRNR2L8, EPB41L2, TPCN1, VEGFA, PKD1P1, PXDNL, CALCOCO1, HLA-DQA1, ACAT1, PRKAA2, FABP4, CAP2, SRRM2, CFH, NT5C2, MT-ND5, CRYM, CD36, TBC1D4, EIF4B, MT-ATP8, MTUS1, RBM24, IGF2, MT-CO1,
YWHAQ, ALPK3, PTPN21, RUSF1, NDUFS1, PHLDB1, COL1A2, HLA-DPB1, SUN1, PDE4DIP, MGLL, SF3B1, TRAK2, MYO18A, COL16A1, ABI3BP, PLCG1, COL8A1, GRIP2, SGCG, SERPINE2, DCUN1D2, LTBP1, ABTB2, TNNI3,
EIF4G2, IGFBP7, OGA, ANTXR1, HMGN2, PARM1, RASL11B, TSC22D3, HLA-DPA1, LTBP4, ETV1, TNC, EXOC6B, TACC2, CTNNA1, S100A1, SCD, COL21A1, MYH7B, NPY6RP, COL9A1, ARHGEF9, PKD1L2, OGN, COPA,
FZD4, ARHGAP21, SLC25A29, ACADM, YBX3, ITGB1, RSRP1, NBR1, BGN, PCMTD2, SORT1, MFN2, PKD1, DST, NHLRC2, ADPRHL1, IPO5, MYPN, MT-ND4L, THRSP, IGF1R, SRRM1, MATR3, LTBP3, CCND2,
HLA-DRA, RELN, PLEKHA6, ITGB5, OXCT1, ADHFE1, HUWE1, CDH5, XIRP2, IPO7, WIPI1, ULK1, NES, KLHL3, USP13, TJP1, CTDSP2, PLS3, SFRP4, FRY, COL14A1, PTN, CPE, ASAH1, CSDE1,
NIBAN1, LRRFIP1, NKTR, ARHGAP1, C10orf71, CALU, RBM5, AKAP6, CDH2, MICAL3, MYH7, RNF207, GATM, SETD7, SAMD4A, SLC6A6, RP11-777B9, HEG1, ACE2, PFKFB2, FN1, F3, CAVIN2, PDGFD, GPD1,
ACSS1, LMO7, PIK3R1, TTN, GPNMB, HTRA1, NRP1, ECM2, KANK2, KCNJ4, TMEM71, CEP85, LOXL1, CFLAR, PLIN1, FMO2, VPS8, PSMD8, NARS1, RNF216, USP22, GPAM, FHL2, PLEKHA5, MYL12A,
RPL9, CRIM1, DDX39B, BAZ2A, ECHDC2, NPIPB3, AFG3L2, CHRNE, SLC7A6, TXNIP, CAMK2D, LIMCH1, NNT, PDLIM5, HSPA2, HP1BP3, DNAJA4, PRKAR2B, RAD21, GOLGA8A, LAMB1, LARP1, LUC7L3, HBA1, LAMA2,
ACTN2, MTURN, ERC1, RNF115, PRKAR1A, FBXO32, AP2B1, ARIH2, DCAF8, SORBS1, FAXDC2, ZNF704, NTN4, HNRNPK, AFAP1L1, MEF2A, SEC31A, PSD3, RGS5, UACA, RPS4Y1, TNRC6A, FMOD, SERINC1, DCN,
MPDZ, HERC1, NEXN, LDHB, KLHL24, GPATCH8, PKP2, RABGAP1L, EIF4A2, QKI, INSR, ASPN, RASSF4, COL5A2, TANC1, TENM2, PPARA, PER3, PKIA, LUM, HBB, YPEL3, TANGO2, NPR3, ABAT,
SLC40A1, LTBP2, DKK3, COLQ, DGLUCY, LARP4B, DDX17, ANGPTL2, TOM1L2, MACF1, GYS1, SMARCA2, NPPB, STX16, GOLGA8B, NRAP, ZNF532, ITGA9, PLXDC2, FBXW11, MFGE8, LIPE, HNRNPA1, KDM3B, PNISR,
DMD, ZFAND5, BTBD1, NUMA1, ABLIM1, ANKH, FBXO40, PRELP, CLASP1, SON, YPEL2, ATP2B4, MOAP1, AKAP13, PRNP, TTC3, MPC1, PHLDA1, CAMK2B, MYO18B, ADCY6, MXRA8, WSB1, LRP5, PHLDB2,
DPT, OGT, RBM20, RPS6KA2, PLN, MGST3, CMYA5, STAT4, TNS3, NEBL, MYH10, ZNF385B, DOCK1, TMEM182, EIF1AY, SMARCC2, ARHGEF17, TNS1, CFL2, HBA2, GOLGA4, ATP5IF1, PACS1, LPL, RMND5A,
CCDC80, PIK3IP1, PTPRM, TEF, MXD4, RAB11FIP1, LBH, PDE1C, FSTL1, EZH1, COL4A1, LMOD2, CLIC5, SPTBN1, ALDH1A2, ADH1B, TRAK1, LRRC2, NEK7, PALM2AKAP2, DENND5A, SPTAN1, IGFBP3, SLC8A1, CH17-472G23,
DIXDC1, ADIPOQ, PDXDC1, ITLN1, LMTK2, PPP1R12B, CACNA1C, RBL2, SNRNP200, CTNNB1, HERC2P2, F2R, IGFBP2, SDHA, SRSF5, MSRB3, LDAF1, MYOM1, HECTD1, EEF1A1, ARHGEF12, VCL, PLCE1, NUAK1, DYNC1LI2,
KIF13A, MYLK3, PREPL, TM7SF2, CCDC141, XAF1, SREBF2, MYOM2, HP, RNF213, IDS, TNK2, HIPK2, ZEB1, SVEP1, CYP2J2, PEAK1, KIAA0319L, FASN, ZBTB47, NPIPB5, ALDH6A1, FAT1, ZNF106, SQSTM1,
PTPN11, CUX1, SELENOP, SPEN, AEBP1, MAP4K4, SH3D19, LAMC1, ACOT11, EIF3A, MAP4, FRZB, ANK1, COL1A1, TBC1D8, CCND1, SMOC2, SYNE1, MXRA7, ATP11A, THBS4, NFE2L1, DDX24, MTRNR2L12, GPRASP1,
SVIL, UBE2H, ADM, MPRIP, ACSL1, MICAL2, TXLNB, POSTN, DNAAF3, RCAN1, AMOTL2, PYGB, HBP1, PROS1, SPARC, DDB1, PPFIA4, PABPC1, NEK9, GTF2I, GFPT1, COL3A1, PPM1K, SATB1, KANK1,
PTCD3, AHNAK, MTCO1P12, TSC1, DELE1, NOMO3, RERE, ITIH5, NFASC, MXRA5, CDC42BPB, MYOT, COMP, EFEMP1, NOTCH2, HSPG2, SYNPO2L, OMD, HLF, MAPRE2, TNNT3

Down-regulated or lower (498):
C1QTNF1, RNASE1, PGAM2, NDUFA1, NDUFA13, LYVE1, LITAF, ENG, IFITM3, RPS27, CYCS, ANXA2, NME2, DPYSL3, ENO3, JUND, NDUFB9, NUDT4, COX7B, RPS17, HSPB3, COL6A1, NDUFA5, MDH2, ETS2,
RPS23, NNMT, ACADVL, RPL41, B2M, HLA-E, SLN, ALDH2, NUCB1, DPP7, GRN, BAG3, COX6B1, TMSB10, CFD, EIF1, PLA2G2A, PPIA, RPL10, RPL17, TMEM59, S100A6, CMTM5, CKMT2, AHSA1,
RPS15, ATP5MK, MT-ND3, IGFBP4, EEF1D, ATP5PO, PPIB, RACK1, TMSB4X, PPP1R3C, RPS24, GADD45B, ATP5PD, FUNDC2, SFRP5, SERPING1, ATP5F1B, FBLN2, PSMC5, HSPB1, ACKR1, TUBA4A, LMNA, NDUFA6, CST3,
AQP1, RPL35, JUNB, NKX2-5, CD81, ATP5MF, SCARA5, KRT8, GPI, RPS3A, CALR, ATP5PF, RPS4X, ATP5MG, FTL, SERPINB6, MTCH1, CD59, CFL1, CEBPD, ACTC1, CKB, RPL9P8, RPL31, C3,
NDUFV1, ATP5MC3, VSTM2L, CDC37, PTDSS1, RAP1GAP2, HSPB6, GALNT16, HADHA, NDUFB10, SNTA1, FBLN1, CAVIN1, MT-ND6, PDK4, RPL21, WARS1, PPP1R1A, CSDC2, PTMA, COQ8A, MYOZ2, COX5A, HINT1, CLU,
RPS13, SOD2, RPS7, GPX3, RTN4, RAMP1, MAP1B, SOD1, CALM2, COX7A1, F13A1, COXFA4, HADHB, NUDC, C11orf96, UQCRB, MYZAP, NDUFA12, SMPX, UBA52, CTSB, FTH1, S100A8, COX7C, CTSZ,
SOCS3, NDUFS6, FAM234A, VDAC2, FXYD1, RPL13A, TM4SF1, FKBP1A, MYL9, PGK1, MT-CYB, RPS11, SYNPO, CAV1, HSP90B1, CD63, SMTN, IFITM2, LGALS3BP, RPS15A, GSN, CHCHD10, MAT2A, TNNT2, NDUFAB1,
FKBP8, TIMP3, RPL11, UQCRC1, CCT3, MT-ATP6, UBB, TUBB4B, MT2A, ACTA1, ATP5ME, C1R, CHPT1, FOSL2, RPL23, KIF1C, CKM, TUBB, SMYD1, RBM38, RPS3, PEBP1, NDUFS5, GNAS, NDUFV2,
PRDX6, TGM2, RPLP2, TUBA1A, SNX22, ITGA7, FNDC5, COX5B, LDHA, NAMPT, PKM, MGP, PRDX1, DMPK, PKDCC, ATP1A1, HSPA8, RPS20, PRDX2, TPI1, GTF3A, STYXL2, DESI1, RPL34, PDIA3,
ID1, GLUL, PTP4A3, MDH1, PDLIM1, RPL7, SERPINA3, TCAP, WDR1, TMEM176A, RPLP1, IGFBP5, RPL3, EGR1, SRL, MYADM, PDHA1, POPDC2, PSMA7, MYL3, STAT3, LRPAP1, CTSL, PAM, CLTB,
IER3, PTGDS, S100A11, TPT1, RPS19, COX8A, ZFP36, RPL7A, TRAC, H3-3B, EIF3K, NDUFB2, HSPA1A, HLA-B, ENO1, FABP3, MYH9, FBLIM1, RPS16, UBC, RPL38, SDCBP, PMP22, TLE5, RPS6,
ADAMTS4, UQCRFS1, RPS10, MTATP6P1, PTP4A2, FLNC, CCN1, HK1, RPS25, RPL37A, STOM, ACTA2, NDUFB11, MYBPC3, YBX1, WASHC2A, VMP1, TUBA1B, SLC25A3, LDB3, RP11-572P18, RPS8, ALDOC, TMT1B, CTSD,
ANXA11, CD163, RPL23A, RPL27, RPL32, ATP5F1E, OAZ1, RPL28, SERF2, SLC25A4, MYL6, TIMP1, RPL24, MTRNR2L11, MRFAP1, MB, XIRP1, CDKN1A, ASB2, MVP, MAP7D1, CYC1, GOT1, PBXIP1, IDH2,
EIF5A, DAPK2, RPS27A, LMAN1L, MYL2, RPL37, DSTN, RNF10, PSAP, HHATL, MYH11, BSG, NDUFB3, CRIP2, TAGLN2, PRDX5, PLVAP, NDRG1, EIF4A1, RPL8, FAM107A, S100A10, RPS12, TPM1, CPLX3,
RPS2, CCT7, NHERF2, LMOD1, SYNM, TMEM176B, ADAMTSL4, MMP15, KLHL41, CSRP1, ATF4, RPL26, ATP5MC2, RHOB, C1QB, RPL4, SAT1, NDUFA11, MYL7, ATP5F1C, DIRAS1, COL6A2, SRSF3, HSPA1B, MYL4,
EEF1G, HSPA5, UQCR11, KCNIP2, CCDC69, TPM2, MT-CO2, PARK7, RPL6, PIM1, TNNC1, HLA-C, UBE2D3, ACTB, FOS, LIMS2, TPM3, CYB5R3, RPS5, UQCRH, RPSA, PYGM, SRGN, CAPNS1, C1S,
TP53I11, RPL5, RPL27A, PTMS, IGFBP6, CD14, RPL10A, NR4A1, FLNA, MTRNR2L1, RBPMS2, ATP2A2, RPS14, EDF1, AKR1B1, DHRS9, MT-ND1, GAPDH, THBS1, S100A4, PLTP, ATP5PB, RPL12, EEF1A2, RRAD,
MICOS10, GSTT1, NFXL1, ELN, SRP14, RPL13, TUBB6, CD151, ALDOA, ZYX, BTG2, MYBPHL, S100A9, RPL39, RPL18A, VTN, CCL2, COX4I1, CSRP3, CRISPLD2, SOD3, TNXB, SELENOW, NMRK2, RPL19,
ERBB2, GFPT2, NT5DC2, HRC, ETFB, MT-CO3, GADD45G, TAGLN, CLIC1, RPLP0, ATP5MJ, FLOT1, PDLIM3, COX6C, HSP90AA1, SGTA, ATP1B3, RPS18, CRYAB, ADAMTS1, VDAC3, LGALS1, RPL18, HNRNPA2B1, ECH1,
DBNDD2, RTL8C, PFN1, RPS28, SNU13, CNN1, SLC4A3, ATP5MC1, ACTG1, POLR2L, ATP5F1D, HSPB7, BCL3, ATP5F1A, STARD10, QSOX1, HSPB8, AK1, DES, TPM4, MT-ND2, PPP1CC, RPL29
